Gene set: Tbet Regulates Programming Be1 GSE83697 1
Species: Mus musculus
Database: Enrichr library RNAseq Automatic GEO Signatures Mouse
Study: GSE83697
Set type: genes differentially expressed between conditions of a GEO RNA-seq study

Up-regulated or higher (250):
2610318N02Rik, 2810025M15Rik, Ccr10, Adora2a, Adss1, Ahcy, Aicda, Angptl4, Ankrd55, Aqp3, Arhgap19, Arhgef18, Arl5a, Arl5c, Armcx2, Atl2, Atp1b1, Atp8b2, B4galt1, Bank1, Bhlhe41, Bub1b, C1galt1, Cacna1i, Ccdc117,
Cd2, Cd28, Cd48, Cd93, Cdc20, Cdc25b, Cdc25c, Cdc6, Cdca2, Cdca3, Cdk6, Cerk, Cmah, Cmss1, Creb3l2, Creld2, Ctsw, Cxcr3, Dbf4, Dennd5b, Desi1, Dgkd, Dhcr7, Dhx40, Dipk2a,
Dnajb11, Dnajc3, Eaf2, Edem3, Ell2, Elovl6, Enam, Endou, Enpp1, Entpd5, Eri1, Ero1b, Erp44, Ets1, Fam107b, Fcer1g, Fkbp2, Foxo1, Gas2l3, Glcci1, Gm15387, GM20388, Gm45062, Gmds, H6pd,
Haus3, Haus7, Hbs1l, Herpud1, Hjurp, Hmgb2, Hmgb3, Hmgn5, Hsp90b1, Hspa13, Hspa5, Hyou1, Ighg2c, Ighj3, Ighj4, Ighv1-19, Ighv1-50, Ighv1-59, Ighv1-64, Ighv1-67, Ighv14-2, Ighv15-2, Ighv2-5, Ighv5-2, Ighv5-4,
Ighv5-6, Ighv5-9, Ighv8-7, Ighv8-8, Ighv9-3, Igkv10-96, Igkv17-121, Igkv17-127, Igkv19-93, Igkv2-116, Iglc1, Iglc2, Iglc3, Iglv1, Iglv2, Il12rb2, Insig1, Iqcb1, Iqgap2, Jade1, Kcnk5, Kif11, Kif21b, Klhdc2, Klhl6,
Ky, Lax1, Lbr, Lman1, Lmtk3, Lrp8, Ly6a2, Man2a2, Manea, Manf, Mapk6, Mki67, Mlec, Mroh2a, Msh6, Mtdh, Myl4, N4bp2, Ncapd3, Ncapg, Ncaph, Neb, Nfxl1, Nusap1, Ostc,
Parp1, Pclaf, Pcp4, Pdia4, Pdia6, Pif1, Pim2, Pitpnm2, Plce1, Pole2, Polm, Prc1, Prdm1, Prlr, Psat1, Psd3, Psmc3ip, Ptpn5, Rap1a, Rapgef5, Rasgrp2, Rcbtb2, Rfx2, Rgl1, RP24-560O24.2,
Rpn1, Rps6kb1, S1pr1, Sar1b, Saraf, Sdf2l1, Sec11c, Sec24a, Sec24d, Sec63, Selenos, Selenot, Sema4b, Sema6d, Serinc5, Sfn, Shmt2, Slamf6, Slc35b1, Slc44a1, Slc7a5, Slco4a1, Smtn, Snx9, Socs2,
Sp3, Spata13, Spc24, Spcs2, Spty2d1, Srp68, Srprb, Sspn, Ssr1, Ssr2, Ssr3, St6gal1, Stk26, Strbp, Strip2, Syk, Tbc1d4, Tbl2, Tbx21, Tbxa2r, Tcf3, Tdp1, Tent5c, Tial1, Tmem163,
Tmem214, Tmem39a, Tmem97, Tnfrsf17, Tnk2, Tpp2, Trabd2b, Tram2, Trib2, Trp53inp1, Trp73, Tspan15, Txndc5, Ube2j1, Ugcg, Usp28, Utp3, Wrap73, Xbp1, Xk, Zdhhc2, Zfp280b, Zfp652, Zfp683, Zfp9

Down-regulated or lower (250):
Il12rb1, Vwa5a, Phf11d, Gbp9, Nckipsd, Gjb2, Serpinb9, Ndrg4, Eif2ak2, Tbkbp1, Klhl18, Slc22a15, Ccdc28b, Polr2g, Oasl2, Stxbp3, Cnn3, Twf2, Gm8494, Iqsec2, Prkcd, Pcgf5, Sp110, Dtx1, Gpr146,
Orai1, Csf2ra, Fhl3, Tmc8, B3gnt5, Akt3, Gbp6, Oas2, Bmp2, Tnp2, Pxmp2, Ptgs2, Rtp4, Mbp, Exoc3l4, Hipk2, Tdrd7, Cd164, Tnfsf4, Ifi206, Rsad2, Irf1, Usp25, Slc12a9, Katna1,
Paqr8, Phlpp1, Cmpk2, Fut8, Ifit1, Slfn2, Grn, Ca2, F830016B08Rik, Sirpa, Inpp5b, Oasl1, Slfn5, Alpk1, Ptms, Serpinb6b, Tspan2, Fas, Ifngr2, 1600014C10Rik, Efhd2, Lag3, Pik3ap1, Zbp1, Gm4841,
Plekhm2, Isg15, Cd86, Fosl2, Plin2, Coro1b, Tmtc4, Ddx60, Ildr1, Bcl2a1b, Oaf, Stat1, Pld4, Usp18, Hhex, Sdc3, Gbp7, Junb, Ube2l6, Rbms1, AI607873, Abca3, Phc2, Parp9, Ifi211,
Ifi209, Irgm1, Asph, Parp14, Gpr18, Batf2, Nid1, Gbp5, Cflar, Iigp1c, Tnfrsf4, Otud1, Lrch1, Renbp, Dpy19l3, Gbp10, Mxd1, Ifih1, Ifi204, Mfsd12, Ly6i, Tlr3, Cep290, Tespa1, Tnfaip3,
Ifit2, Plaat3, Ifi44, Trim29, Jag2, Smagp, Mlkl, Ccl22, Tor3a, Gbp8, Irf5, Ece1, Trim36, Itga3, Carmil1, Mpeg1, Tgtp1, Nfkb2, Trim34a, Tnfaip2, Trim21, Skap2, Serpinf1, Ndrg1, Oas3,
Trim30c, Sh2b3, Slc15a3, Axl, Ephx1, Gbp2, Tnfaip8l2, Tgtp2, Lyn, Herc6, Hsd17b11, Parp12, Asap3, Cd300lf, Trim30b, Traf1, Gbp4, Cd40, Ffar4, Bcl9, Cd200, Tnfsf8, Plcb2, Cd83, Rasgef1b,
Ncf1, Cd63, Mcur1, Gna13, Anxa4, Oas1a, Cyb561a3, Dtx3l, Gm17641, Plekhg5, Sertad1, Phf11b, Rassf4, Syngr2, Gm37240, Ramp3, Gm12250, Cd2ap, Uba7, Slco3a1, Syna, Irak2, Mx1, Mapkapk3, Lbh,
Tlr9, Rorc, Il4ra, Phf11a, Trim30d, Spib, 1110032F04Rik, Dhx58, Slamf8, Lpl, Trim12c, Siglecg, Cd274, Arhgap23, Inpp4a, Nqo2, Csf1, Stk38l, Trim30a, Il2rg, Gm26956, Mab21l3, Fam53b, Pla2g4a, Ppm1m,
Nr4a2, Plau, Parp11, Parp3, Gm5431, Ifi47, Clip2, Gm12185, Zfp715, Gstt3, Hk1, Tnfsf14, Siglecf, Gpr33, Igsf9, Sat1, Il15, Rxra, Nrp1, Hif1a, B3gnt7, Mx2, Ctss, Relb, Nfkbie
